Organism: Homo sapiens
Source: CM4AI KOLF21J CRISPRi Gene Perturbation Atlas, Harmonizome

Up-regulated genes (224):
PCARE, SFMBT2, GJD2, SLC26A1, KLF1, BCO1, NLRP14, SPMIP7, LRG1, TOPAZ1, TAS1R1, ASAH2, CNTN4, ERICH3, KLHL6, FCER1G, SORL1, FAM186A, NRGN, PI3, ZNF841, FRMPD1, GOLGA6D, ZDBF2, TBX4,
MYH4, NMUR2, AGXT2, USP26, RAET1E, PLAG1, BTBD16, SFN, CD99L2, PI16, CYP2A6, CARD9, WFDC13, CDC16, LGALS2, IL33, ANXA8, VSX1, PDCD1, H4C12, E2F1, RHOBTB1, TCIM, RASL11A, FOSB,
EPX, ASB7, CATIP, GRHL3, SOX14, PCDHB13, ACACA, TMC2, SCUBE2, CALCB, RASL10A, MAFK, MSANTD1, MRFAP1L2, RAPH1, ST6GALNAC1, C1QL2, DISP2, CMPK2, KDM4A, TEX35, OR2A1, CCDC34, PLAAT2, SLC23A3,
PRSS55, SLC17A8, VWA3A, MAP3K7CL, PNPLA1, NFAM1, SPMIP1, LHFPL7, TUBGCP4, B4GALT2, GNGT2, GNG8, THSD1, CDH6, NLRP9, CA9, GOLGA7B, EGFR, WFDC1, EHF, REN, TEX54, GAL3ST2, GJC2, SKOR2,
ZNF324B, TFEC, ENTHD1, UBE2U, OR52K1, MEGF10-DT, KRT86, DLL4, TMEM132A, PDF, EPHA3, ATCAY, NKTR, CIMIP4, AKAP17A, RERGL, CFAP184, PCDHB9, CHRNA1, MYOG, CHI3L2, TBC1D3B, USP38, VPREB3, SLC6A13,
MFAP1, SLC2A2, OR2T8, ATP4A, VWA5B2, AQP9, BCAR3, KLHL33, STAR, NUFIP2, SLC6A6, MRC1, HNF1A, GNG13, IL37, GNAL, GPR75, ZER1, TRIM55, CDX1, LAMB1, PID1, PRG3, ITGBL1, CYP4F3,
OR2AG2, CPN2, GIPC3, SEMA4F, GATA4, ECM1, OCA2, SGCA, B4GALNT2, CD34, SPAG8, LRRC15, FGL2, CIRSR, GTF2A1L, SLC51B, PDZRN4, OR10A3, SH2D6, CD79A, PTCHD3, DGAT2L6, TRIM73, ATOH8, TMEM272,
IZUMO3, MCCD1, NSMF, DNASE1L2, FAM107A, FAM90A12, POLR3H, HBM, SLC22A13, NPPA, HBB, GBA3, PTTG2, WNT10B, USP50, THEM5, LGALS4, LIPI, CEACAM1, OR7C1, OR6J1, ACSL1, CHRNB3, SPTBN1, MEIG1,
CALHM3, RSPO3, DNM1, SAA1, UGT3A1, MAGEA2B, GAD2, PCDHB10, PTK7, CLEC4E, TLE7, AWAT2, TGM1, OR2B6, C1GALT1C1L, RFX6, NANOGNB, TMPRSS13, NPAS4, TMPRSS15, CLCF1, OTOL1, ANKRD30B, TBPL2

Silenced gene: GJA4
